Gene list: CTNNB1 Activation (deltaNB-cateninER transgenics) mouse GSE1579 sample 794
Species: Mus musculus
Database: Enrichr library Gene Perturbations from GEO
Study: GSE1579
Set type: genes differentially expressed after knockdown, knockout, mutation or overexpression of the named gene
Resource: http://www.ncbi.nlm.nih.gov/geo/

Up-regulated or higher (352):
Acta1, Actn2, Adh7, Adss1, Ahcy, Aldh3a1, Aldoa, Alox12e, Anp32b, Anxa2, Anxa5, Ap2m1, Ap2s1, Arap2, Arhgdia, Arhgdib, Arpc1b, Atp2a1, Atp5f1d, Atp5mc1, Atp5pd, Atp5pf, Atp6v0e, B230219D22Rik, Bag1,
Bcl11b, Bgn, Bnip3, Bscl2, C1qbp, C1qtnf1, C3, Capns1, Casp14, Cbr3, Ccl21a, Ccl27al, Ccl6, Ccl9, Ccn2, Cct2, Cct6a, Cd9, Cdc123, Cdkn1a, Cdsn, Cebpb, Cfl1, Chchd2l2, Chmp1a,
Chmp2a, Chmp5, Cic, Cisd1, Ckmt2, Cltc, Cmya5, Cnih1, Cnn2, Col6a1, Col6a2, Cox6a2, Cox6b1, Cox8b, Coxfa4, Crip1, Cryab, Csnk2b, Csrp3, Ctsd, Cyp2f2, Cyrib, Cysrt1, Ddit4, Dhcr24,
Dhcr7, Dtx3, Dusp1, Dusp16, Dync1h1, Dynll1, Dynlrb1, Eef1a2, Eef1g, Eef2, Efhd2, Eif3b, Eif3f, Eif3g, Eif3k, Eif6, Elob, Elovl1, Elovl5, Elovl6, Emb, Emp3, Eno1b, Eno3, Eppk1,
Errfi1, Etfb, Fa2h, Fabp5, Fhl1, Fkbp5, Fkbp8, Fnta, Fos, Fxyd1, Gas6, Get3, Gm10268, Gm12508, GM3601, Gm5805, Gm6402, Got1, Got2, Gpi1, Grhl1, Gstm5, Hacd2, Hacd4, Hal,
Hdgf, Hectd1, Hk2, Hnrnpd, Homer2, Hopx, Hp, Hrnr, Hsbp1, Hspa5, Hspb1, Hspd1, Ifrd1, Il1r2, Itpkb, Itpr3, Jund, Jup, Kif21a, Klk1, Klk7, Kplce, Krt10, Krt14, Krt23,
Krt5, Krt6a, Krt79, Krt80, Krtdap, Lad1, Lce1a2, Lce1b, Lce1i, Ldb3, Ldha, Lgals3, Lgals7, Lgmn, Lmcd1, Lmna, Lmod2, LOC100503055, LOC100504949, Loxl1, Lrg1, Ly6a, Ly6c1, Ly6d, Ly6g6c,
Lyz2, Map7d1, Mapk3, Mb, Mdh2, Mif, Moxd1, Pfn2, Mrpl24, Msmo1, Msrb1, Mt1, Mt2, Mt4, Myadm, Myo1g, Myom1, Myom2, Myot, Nckap1, Ndrg2, Ndufa6, Ndufb2, Ndufb3, Ndufb7,
Ndufb8, Ndufb9, Ndufs1, Ndufs3, Ndufs7, Ndufv2, Neu2, Nfe2l1, Nfkbia, Nme2, Npm1, Nr4a1, Nrap, P4hb, Pabpc1, Paip2, Paqr7, Pcna, Pdia3, Pdk4, Pdlim2, Pdlim3, Pdzk1ip1, Pebp1, Perp,
Pfkm, Pfn1, Pgam2, Pgk1, Pkm, Pkp1, Pla2g2f, Plbd1, Plin2, Plvap, Pnp, Polr2k, Pomp, Ppib, Ppl, Ppp1ca, Ppp1r3c, Prrc2a, Psapl1, Psma2, Psma3, Psma4, Psmb3, Psmb4, Psmb5,
Psmb6, Psmb7, Psmc2, Psmc3, Psmc5, Psmd14, Psmd2, Tep1, Ptma, Puf60, Pmp22, Pygm, Rack1, Ranbp1, Rbm3, Rhbdf1, Rhob, Rmnd5a, Rnf10, Zfp36, Rnh1, Rnpepl1, Rpl11, Rpl17-ps9, Rpl19,
Rpl26, Rpl27a, Rpl28, Rpl3, Rpl34, Rpl36al, Rpl36a, Rpl4, Rplp1, Rps27rt, Rps3, Rps3a1, Rps5, Rps8, Rpsa, Rtraf, Rwdd1, Ryr1, S100a10, S100a14, S100a16, S100a4, Samm50, Saraf, Scap, Scel,
Sdhb, Sec61g, Selenow, Septin5, Serpina3n, Serpinb3c, Serpinh1, Sfn, Sgk1, Sh3bgrl3, Slc25a3, Slc27a4, Slc38a2, Slc3a2, Slc71a2, Snrpd2, Sprr2a2, Srsf4, Stard7, Stmn1, Sumo2, Susd2, Tacc2, Tceal9, Tecr,
Tgm2, Thy1, Tle5, Tnfrsf12a, Tnks2, Tomm6, Tpm2, Tppp3, Tprg1l, Trp53inp2, Tsc22d3, Tuba4a, Txnip, U2af1, Ucp2, Uqcr11, Uqcrc1, Uqcrh, Vamp8, Vim, Vkorc1, Vti1b, Wfdc21, Zfp36l2, Zfp385a,
Zfp703

Down-regulated or lower (248):
Itm2b, Idh1, Ppp1r18, Nedd4, Ubb-ps, Gdi2, Cd74, Me1, Adipoq, Atp5me, Pvalb, Serpinb6a, Itih5, Dcn, Utp3, Gaa, Mmd, Laptm4a, Snx17, Psap, Mtch1, Tuba1b, Ncoa4-ps, Cav2, Rps21, GM20253,
S100a6, Ero1a, Mfap5, Serinc3, Eif4h, Atp6v0c, Gsn, Tpt1, Abca1, Selenop, Mgat4b, Tmem131, Bccip, Tmem45a, H2-Eb1, Rhoa, Mettl9, Rab5a, Arl3, F13a1, Csf1r, Ca3, Plek, Unc93b1, Rpl7,
Col1a2, AY036118, Rpl10, Rps26, Retn, C1qc, Sting1, Snrpe, Clec10a, Sqstm1, Rps2, Timp2, Ctsb, Marcksl1, Tcl1b3, B2m, Aplp2, Rbp4, Ninj1, Atp5f1b, Clta, Itm2a, Ugdh, Ccl12, H1f0,
Actg1, Ndufs6, Prnp, Lmo2, H2-Aa, Gnb2, Rpl17-ps10, Fasn, Actr3, Cfd, Sprr2a1, Rps12, Cat, Xbp1, Golga7, Igfbp5, Cd68, Ppdpf, Tgfb1i1, H2-L, Vps4b, Rnase4, Apoe, Prdx1, Hexa,
Rpl31-ps12, Tff1, Marcks, Tmem176b, Mbnl1, Ccl11, Rtn4, Ctsl, Mpc1, Plac9, Lpl, Emp1, Rpl9, Fcer1g, Morf4l1, Hbb-b1, Gapdh, Rab5c, Rps17, Rab5if, Mup10, Ywhaq, Fbn1, Cd47, Cox7a2l,
Acadm, Rpl7a, Gm16374, Ctsc, Ctss, Ftl2-ps, Dbp, Pla1a, Akr1c14, Ptpn6, Mdh1, Fen1, Tgfbr2, Ear12, Scd1, Ckm, Gm4076, Erdr1x, Zfand6, Defb6, Cst6, Snx2, Ccl8, Srrm2, Tra2b,
Nedd8, Morf4l2, Mfap2, Dgat2, Dsp, Pltp, Cyp2e1, LOC100048552, Col1a1, H2-Q7, Ptprc, Eef1a1, Ogn, Dab2, U2af2, Lamp2, Wasf2, Nrros, Ndufa3, Mup7, Cdc42, Rpl8, Nid1, Retnla, Zfp275,
Tuba1a, Krt77, Folr2, Inpp5j, Cd1d1, Mpc2, Cnn3, Mgst1, Trf, Timp3, Pisd, Chic2, Rps15a, Hba-a2, Ctsk, Plin4, Ifitm3, Tnnc2, Rps24, Npc2, Cbr2, Fabp4, Fth1, Srsf5, Ank,
Pom121, C1qa, Col3a1, Mgl2, Grn, Rxrb, Gm3150, Postn, Arap1, Rps28, Rps29, Cpa3, Myl6, Nptn, LOC100044627, Cd209f, Kat6a, Eif4a2, Enpep, Sparc, Pdgfra, Cited2, Mboat2, Cdo1, Adh1,
Acta2, Arpc2, Chchd2, Mrc1, Sptssa, Tmsb4x, Zfp36l1, Rpl10a, Rpl14, Rbm7, Myl1, Abcd3, H2-T23, Rps18-ps6, Msantd4, Hoxc8, Crct1, H2-D1, Thrsp, Myh4, H3f3a, LOC100503721
